Organism: Homo sapiens
Source: Enrichr library LINCS L1000 Chem Pert
Set type: genes differentially expressed after treatment with a drug or compound
Resource: https://clue.io/

Up-regulated or higher (114):
RPL31, ATP6V1A, CEBPD, SATB1, SELE, GAS6, RGS10, MFAP5, KDM5B, AKR1C2, FZD7, ACKR3, RARRES1, YPEL5, CAT, AURKA, AVPI1, SRSF5, HSPD1, HEBP1, ELF1, ERBB2, PCBP2, LITAF, NOP53,
KIZ, TIMP3, GABARAPL1, PDZK1, RNASE1, RAB25, S100A8, ST13, OLFML2A, HMOX1, ZNF165, TAC1, RSL1D1, CRABP2, ABHD4, HOXA5, CES1, CLDN8, CGA, LOX, P4HA2, HBB, KLK5, AZGP1, TMT1A,
UCP2, MAP7, TENT5A, SDC4, SLC11A2, BRD4, GLUL, GADD45B, MAPKAPK2, SAT1, FXR1, GABRP, RAB11FIP1, CCNB1IP1, CCNG1, ZNF394, TTC39A, PABPC4, STK26, QPRT, WBP1L, SNHG32, FOXO4, EIF2S3, GSTA1,
CPS1, VGLL1, MAN2A1, NFIL3, PDE4DIP, KLHL24, COPA, GPX3, ASS1, SH3BP5, GLB1, COBL, SLC2A3, HMGCR, FOSL2, ABL1, ZNF91, EIF4B, CDC50B, PIAS1, RBM47, EGFR, NEDD4L, SPAG6, ZMAT3,
STAT6, IGBP1, DUSP14, EPCAM, ADAMTS5, ABCG2, AKR1C1, C2CD2, EFNA1, PROM1, POLR1D, PRUNE1, EGFL6, MSMB

Down-regulated or lower (121):
ADAM19, ADH5, ADRB2, AKAP12, ALOX5, AMIGO2, ANK2, ANKRD10, ANXA1, ASNS, ASRGL1, ATP2A2, ATP6V0E2, BAMBI, BHLHE40, BRCA1, CCDC85B, CCL2, CCNE2, CDCA4, CDH2, CENPU, CETN3, CKLF, CNN3,
COCH, CRIP1, CRIP2, CSTA, CTNNAL1, DKK1, DMAC2L, DTL, DUSP4, DUSP6, ENC1, ENO1, EPB41L2, EPHA2, EREG, ETV1, FABP5, FABP7, FHL1, FOSL1, G0S2, GINS2, GNG11, GPD1L, HOXB7,
ID1, ID3, IER3, INPP4B, ISG15, ITGB1BP1, JAG1, KAT2B, KMO, LMCD1, LYPD1, MALL, MAOB, MAP1B, MARCKSL1, MCM10, METRN, MMD, MTRR, MX1, MYBL2, NR2F1, NT5E, OAS3, PAQR4,
PDGFRA, PEG10, PFKFB3, PHLDA1, PHLDA2, PHTF2, PKIA, PLA2G2A, PLGRKT, PNMA2, POLD4, POLE2, PRKAR2B, PRKCA, PRSS3, PSMD12, PTGS2, PTPN12, PXMP2, RFC5, RRM2, SERPINB9, SERPINE1, SERPINE2, SIGMAR1,
SLC1A4, SLC20A1, SOBP, SOX9, SPRY4, ST3GAL5, STEAP1, STX1A, TCL1A, TFPI2, TGFBI, TIMM8B, TIPIN, TMX4, TRIB2, TSEN2, TSPAN8, TUBG1, UCHL1, UPP1, WSB2

Set: LJP005 A549 24H-NVP-AUY922-0.12
